Organism: Homo sapiens
Source: Enrichr library LINCS L1000 Chem Pert
Set type: genes differentially expressed after treatment with a drug or compound
Resource: https://clue.io/

Up-regulated or higher (112):
ABCA6, ABI2, ABI3BP, ACBD3, ACO2, ADM, AICDA, AK2, AKAP13, ALDH1L1, ALDH3A2, ALDH4A1, ALG12, ANGEL2, ANKMY1, ANXA2P1, ANXA2P2, APOE, ARHGAP33, ARHGEF17, ASCL1, ASTN2, ATF1, ATF2, ATP11B,
ATP2C1, ATXN7L1, BNC1, CALU, CAV2, CBLL1, CCDC144A, CCL17, CDC45, CDKN2D, CDS2, CEP68, CLN5, CLU, COMMD4, CRADD, CRAT, CREB1, CRH, CTH, CYP2E1, DAPK1, DBH, DCAF6, DEFB1,
DHTKD1, DMPK, DNAH3, DST, DSTNP2, DUSP22, EBP, EI24, EIF1AX, ENSA, EPS15L1, FAM149B1, FAM153A, FBXO11, FERMT2, FUBP1, FZD9, GABPB1, GCLC, GPATCH8, GZMK, HBB, HERC5, HFE, HNRNPDL,
HNRNPH3, HUS1, IFRD1, IFT122, IL13RA1, IL22RA1, INPP5D, MIA2, NOX4, NPR2, NR0B1, NR0B2, NR3C1, P4HA2, PACSIN3, PLPBP, POU3F2, PPFIBP2, PPIA, PRDM5, PRMT1, PTBP2, PYCR3, RACK1, RUVBL1,
SMARCA4, STK10, TALDO1, TANC2, TCP11L1, TCTA, TDRD3, TJP1, TP53, TRAP1, WSB1, ZNF148

Down-regulated or lower (228):
AAK1, ABHD2, ACOT13, ACTB, ACTR5, ADAM5, ADCY1, ADGRA2, ADGRE3, ADRB3, ALAD, ALOX12, ALOX12B, ALOX5, AMBRA1, AMD1, AMH, ANKHD1, ANKLE2, ANKRA2, ANKRD12, ANKRD2, ANKRD27, ANKRD36BP2, ANO10,
ANXA3, ANXA5, AP1M2, AP4S1, APAF1, APC2, APP, APPBP2, ARFIP1, ARHGAP26, ARHGDIB, ARHGEF10, ARHGEF2, ARHGEF40, ARIH2, ARL1, ARL2, ARMC8, ARMC9, ARSB, ASB1, ASNS, ASTN1, ASXL1, ATM,
ATP5MJ, ATP6AP2, ATP6V1D, ATP8B4, BABAM2, BACH1, BCAR3, BCL6, BFSP2, BGN, BMP3, BOP1, BTN3A1, C2CD2, CADM4, CAMK2G, CASP10, CCHCR1, CD4, CD47, CD6, CD84, CD86, CDC123, CDC14A,
CDC16, CDC27, CDC42EP3, CDH18, CDKL5, CEACAM21, CENPA, CES3, CETP, CFLAR, CHD9, CHKA, CHST3, CIAO3, CIB2, CIC, CLDN9, CNIH1, CNOT4, CNTLN, COA1, COL11A2, COL4A6, COL5A1, CYP19A1,
CYP3A43, DAXX, DBN1, DCAKD, DDOST, DDX28, DEGS1, DENND5A, DHRS2, DLX4, DNAJC1, DSCC1, DUSP3, DYRK1B, EED, EFHD2, EGFR, EIF4G1, ELF5, ELMO1, EPHA4, ERI2, ESRRA, EVA1B, FAM215A,
FBXW4P1, FCAR, FERMT2, FGF18, FGFR2, FIRRM, FOLH1, FRAT1, FRAT2, FUBP1, FUT2, FXYD3, GABRA5, GABRG2, GAS7, GATA3, GDF2, GFI1B, GGTLC2, GK, GMIP, GMPR2, GMPS, GNAS, GNB3,
GNPDA1, GOLGA7, GORASP2, GP9, GPATCH3, GPLD1, GPM6B, GPR176, GPR25, GPX7, GRAMD1C, GRIA2, GRID2, GRK3, GSTA1, GTF2A1, GTPBP4, GUCA2B, GUCY1A2, H2AC6, H2AC8, H2AZ2, H2BC5, H2BC9, HAL,
HAMP, HLA-B, HMGCS1, HNRNPA1, HNRNPC, HOXC4, HROB, IL1B, ITGB5, JMJD6, KIFBP, KLHL21, LAGE3, LSR, MYL9, NENF, NGRN, NOP14-AS1, NOSIP, NPAS1, NPY, NRF1, OXCT1, PIP4K2B, PPP1R13B,
PRUNE1, PSME2, PTPRC, RBM15B, RITA1, RNMT, RPN1, RTL10, SACK1E, SATB1, SLC37A4, SMC4, SMYD3, SNCA, SPDL1, STAT5B, TENT5A, TFDP1, TGFBR2, TIMM17B, TOR1A, TRAM2, UBE2A, UBE2C, VCAN,
WASF3, YJU2, ZC2HC1C

Gene set: CPC006 A375 24H-wortmannin-10.0
